Set: AF-53-GC97_0.01uM
Species: Homo sapiens
Database: Harmonizome dataset NIBR DRUG-seq U2OS MoA Box Gene Expression Profiles
Description: Dose=0.01uM (Novartis)
Set type: drug perturbation
Association: gene-drug perturbation associations by differential expression of gene following drug perturbation
Measurement: gene expression by RNA-seq

Increased expression (2):
NONO, NT5DC2

Decreased expression (4):
- SUPT6H (SPT6 homolog, histone chaperone and transcription elongation factor)
- ACAA2 (acetyl-CoA acyltransferase 2)
- ARPP19 (cAMP regulated phosphoprotein 19)
- BAZ2A (bromodomain adjacent to zinc finger domain 2A)
